# Tirabrutinib (hydrochloride)_HS-578T

Organism: Homo sapiens
Source: Harmonizome dataset Tahoe Therapeutics Tahoe 100M Perturbation Atlas
Set type: drug perturbation
Association: gene-drug perturbation associations by differential expression of gene following drug perturbation
Measurement: gene expression by RNA-seq

Tirabrutinib (hydrochloride) perturbation in HS-578T cell line (Tahoe Therapeutics)

Increased expression (100):
SPARC, EEF2, MYH9, PABPC1, FN1, FTH1, VIM, HSP90AB1, HSPA5, COL6A3, SERPINE1, CALR, PTMA, RPS6, MT2A, COL1A1, VEGFA, COL1A2, EIF1, NPM1, SOD2, CALU, YBX1, YWHAZ, TNIP1,
PLEC, GOLGA4, RPL11, CSDE1, FLNA, RPS8, TPM2, ACTG1, RPL19, DSTN, ICAM1, BHLHE40, ZFAND3, RPL7, CANX, ANKRD11, APP, HNRNPA1, PPP1R15A, FTL, NAP1L1, NAMPT, B2M, CSF1, RPL5,
COL6A1, HSP90B1, SPTBN1, HSP90AA1, RPL8, TPM4, ADM, FXR1, GARS1, RPS12, POTEF, HNRNPU, RPS3, GNAI3, EIF4A2, MTDH, TAF1D, SFTPA2, RACK1, TSC22D2, RPS4X, P4HA1, CLINT1, ACSL3, MT1X,
RPL12, BNIP3L, IRF1, PTK2, RLF, CXCL3, CALM1, MATR3, PPP2R2A, QKI, SF3B2, SQLE, ALCAM, CALM2, COL4A1, RPS2, LAMB1, DNAJC5, HSPD1, MKLN1, RPL37A, RPS19, RND3, SPAG9, TMSB4X

Decreased expression (100):
IGFBP3 GAPDH GBE1 NDRG1 PRELID2 EXT1 PLOD2 UBR5 ERRFI1 ELL2 TIMP3 NAV1 LOXL2 TFPI LTBP1 PSD3 CDH13 PARP14 WWTR1 JARID2 ASPH NKAIN3 VCL OSMR PDE10A
KLF7 ITGA5 DCBLD2 SMYD3 ST3GAL1 RBMS3 STAT1 EGFR PDLIM5 F3 CD44 CLIC4 ZBTB20 GLIS3 PPFIBP1 ATXN1 DLG1 HMGA2 PDE4D KCNMA1 MICAL2 TENT5A GRB10 LOX MAML2
SEMA5A EGR1 RERE ADAM12 IFI6 GPC6 LRRFIP1 IMMP2L NALF1 LHFPL2 KIAA1217 PALLD KDM7A MAGI2 NRIP1 FRMD4A FAM20C RAD51B ASAP1 CAMTA1 TRPS1 PPP2R3A RIGI ADAM19 RUNX1
SLC4A7 ZEB2 FBXL7 RAI14 UBE2E2 SDC2 RARB STK10 NRP1 TRIO DPYSL3 CDON EPHB1 H1-0 DTNA ITPR2 RBPMS DPYD KLF12 SAMD9 HDAC9 TUBB6 CPQ ARHGAP29 CD109
